Organism: Homo sapiens
Source: BioGRID ORCS
Library: CRISPRi Targeted Library (Weissman, 2017) (CRISPRi, inhibition, dCas9-KRAB)
Format: Pool, positive and negative selection
Genes scored: 1028
Analysis: Log2 Fold Change (L2FC)
Hit criterion: Score.1 (Rho (Log2e Treated vs. Untreated)) > 0.15 OR Score.1 (Rho (Log2e Treated vs. Untreated)) < -0.15
Study: Jost M (2017), PMID 28985505

Hits (302):
ASPM, CAD, CASP8AP2, CYB5B, HSD17B12, TAF2, REXO2, VPS29, RAD9B, HSD17B10, SEH1L, GAB2, CHAF1B, EMC2, MTHFD1, UMPS, MED24, PPP2R1A, WDR77, MED23, PSMD4, SOS1, CLNS1A, CPSF6, CDK6,
TRRAP, PNISR, NRBP1, COX11, MED11, MED19, PRMT5, PEX5, MED16, MAX, MRPS9, VPS35, MRPS33, MYB, WAPL, FDPS, MRGBP, HACD2, LSM12, INPPL1, VARS2, MRPL17, NUDT21, EIF4G2, RBM12,
DHODH, DMAP1, TCERG1, ATP5PB, UQCRB, IMPDH2, MED14, MRPL42, TRMT5, PEX13, PPP2CA, MAU2, MED28, MRPS17, MRPL22, SSBP1, TTI1, PARS2, MED9, MRPL18, OGFOD1, MED22, STAT5B, MRPS21, TPR,
MRPS11, MRPL34, RANBP3, MRPS35, MRPS5, MRPL10, XPO1, TAF1, MNAT1, MRPS23, PAFAH1B1, MRPL3, MRPL19, TTI2, TAMM41, SCO1, HCCS, MRPL37, MAPKAP1, MED17, MRPL36, MED21, MRPL13, GTF2H1, DAP3,
CHAF1A, STXBP4, MRPL57, METTL17, POLG2, GTF2E1, PNPT1, MTHFD2, MTPAP, MED8, MRPL33, CARS2, TARS2, METAP2, TAF13, TRMT10C, SHOC2, PTCD1, MTERF3, MED12, MRPL39, PGK1, EIF3D, PTBP1, RPTOR,
MRPS12, ADPRM, TIMM9, MRPL46, MED7, EIF3H, TIMELESS, SFXN1, PPP2R2A, GTF2B, EXOSC4, EXOSC9, MED29, MRPL43, ERCC3, GTF2H4, MRPS28, MRPS27, NOP10, DBR1, SLC7A1, MRPS14, MRPS10, NDUFA8, ATP1A1,
DMAC1, RBBP8, ERAL1, RAD51, RNGTT, NDUFA9, FBXO28, MRPS18A, NSMCE3, MED10, MRPL32, MED1, PPP1R8, EXOC2, SLC25A10, CHD4, LARS2, SUPV3L1, C12orf60, MRPL27, MRPS25, GRSF1, CENPL, TAL1, MED31,
AARS2, LAMTOR5, C17orf100, TMX2, INTS3, MRPL24, EXOSC2, WDR7, VPS16, SLC7A5, VPS4A, MRPL14, COX16, ACACA, IWS1, GATB, PDSS2, TAFAZZIN, CCNC, NDUFB10, TOMM22, MMD, COX7C, NDUFB8, MCM4,
EXOSC6, MRPL30, ISCA2, AFG3L2, NDUFB2, LAMTOR3, SKA3, NDUFS1, GINS4, NDUFB1, MRPS16, ABCB7, NDUFB4, RICTOR, NDUFAB1, NDUFS8, MRPS24, LAMTOR4, ORC5, HPS5, RNF20, MRPL9, ATXN10, MRPL58, GET3,
UBA1, RARS2, ECSIT, ORC1, MTMR9, ATP5F1B, ATP6V1C1, POLR1G, RMP64, NDUFV2, OPA1, COX6C, IPO7, NDUFAF5, MRPS18B, YLPM1, MARS2, GFI1B, NDUFS5, DIS3, DNAJA3, TIMM50, ARID2, CTCF, ZNF518A,
NRF1, DHX29, TMEM126B, NDUFA6, MAPK14, MTBP, CDS2, MAP2K3, DNASE1L1, SKIC8, GTF2H5, TONSL, TSFM, EFR3A, ZNHIT6, FARSA, RTCB, RPL28, RPL36A-HNRNPH2, TIMM23B, TIMM23, PFAS, PITRM1, KLF1, DDOST,
COA3, NDUFC1, EMSY, COX17, MCM3, RPL36A, HASPIN, MYBL2, ZNF148, CDKN1C, GPS2, MARCHF5, UBE2D3, NAA30, TUBA1B, TUBB, PTPN1, EDF1, GLE1, KICS2, SERBP1, PDZD11, KIF4A, BCL2L1, SGO1,
VBP1, DLGAP5

Screen: Gene inhibition affects response to chemical in K-562, STLC (S-Trityl-L-cysteine) 15.0 µM
inhibition of hit genes results in decreased sensitivity to STLC (positive rho score) or increased sensitivity to STLC (negative rho score)
Cells: K-562 (Chronic Myeloid Leukemia Cell Line)
Setup: Drug Exposure, 14 Days, STLC (S-Trityl-L-cysteine) 15.0 µM
Phenotype: response to chemicals
